Organism: Homo sapiens
Source: Enrichr library LINCS L1000 Chem Pert Consensus Sigs
Set type: genes differentially expressed after treatment with a drug or compound
Resource: https://maayanlab.cloud/sigcom-lincs/#/Download

Up-regulated or higher (245):
ASB13, IFIH1, PLGRKT, MDK, COL1A2, NCOA1, HNMT, GDI2, PAICS, FGFR4, OAT, BATF3, ARMCX2, CDK1, MAPK13, CASP10, ACVR1B, RCN1, CCK, DRC9, CYBRD1, LGALS3, TMEM38B, BIRC3, SNRPD3,
STEAP1, MGAM, RNH1, RAD51, GALNT6, PLAAT4, CDCA4, ANXA1, CFI, CXADR, TUBB2A, FABP7, POLE3, CYP1B1, PPIH, ADM, DNAJB1, NRN1, PLSCR1, NUSAP1, LGALS2, VWA5A, F3, SSBP2, RPP38,
CD52, EPCAM, TCEAL9, ALDH2, RRM2, DDIT4, GSTP1, GJA1, NMI, SLC5A6, ZNF395, GRB7, RNF167, ABLIM1, GOLM1, STAT3, CXCL1, UCHL1, MSH2, SMC2, SLC2A3, AZIN1, CCNF, WWTR1, RGCC,
IRAK3, APOO, ALDH6A1, CD74, LTF, MSLN, SERP1, MCM6, HILPDA, SLC22A4, ARHGEF3, PER2, CMPK1, TFDP2, PLBD1, BTG3, TNFSF10, RBM47, SELL, CXCL2, LHX6, PBLD, TM4SF4, SPINT2, CDC45,
CIAO3, AZGP1, CEACAM6, GCA, CXCL5, IFI16, TMC5, SLC3A1, RBM34, SERHL2, CXCL3, ACE2, DDX21, ADI1, NFIC, CHEK2, POU2AF1, APOA1, VAMP8, DTL, MAL, CCL22, DPYSL3, GPC3, ZFP36L2,
IGFBP5, TOPBP1, MED7, SMAD1, PTPRZ1, CRABP1, MMP1, CPS1, SAT1, MMP3, TYRP1, HERC5, CD93, CLNS1A, RAD23B, PIP, CCND2, IGFBP2, HAT1, AK4, ALDH3A1, SYBU, TSPAN8, PPOX, DNTT,
CRYM, RCBTB2, DHRS11, MMD, FGFR3, DPEP1, MUC5AC, DLK1, AKR1B10, ADD3, LY75, IFITM1, DDB2, GRAMD1C, IFI44, MXI1, SH3YL1, MREG, RFC4, S100A7, NUDT4, CXCL8, FXYD2, PLEKHJ1, PF4,
CARMIL1, MAFB, FMO5, PI3, TNFAIP3, RAB21, KCNJ16, REG1A, LRRC8B, GUCY1A1, POLR2H, LYRM4, LMO4, DUOX2, FOLR1, BPHL, AKR1C3, PDZK1IP1, NEBL, STOM, CXCL14, GPM6B, EAPP, KDM3A, KLK8,
AQP9, SLC2A10, CD1B, KYNU, DEPP1, SORD, NFATC4, ATP5MC2, IDH2, SPINK1, UBE2C, CBR3, TMEM45A, CENPU, LAMP3, NRGN, RRM1, PRPF4, ICAM2, STAR, MEF2C, IL2RG, ALDH5A1, HSPD1, GATM,
QDPR, EIF4EBP2, SLC7A7, TBC1D15, PAK1, PAH, SLC7A8, FAM171A1, DIRAS3, KLF2, ARHGAP26, MAT2B, CHI3L2, KLK7, BEX4, MSMO1, FKBP5, ALDH3B2, EIF5A, TAGLN2

Down-regulated or lower (243):
MPRIP, HSD17B2, CHAC1, HOXB6, NT5E, MBP, LEPROTL1, CTSZ, SERPINA5, APMAP, SDC3, MMP7, ASS1, C1QA, FAM50A, BTBD3, PEG10, TGFB1I1, NRIP1, FBN2, PAFAH1B1, TIMP3, ACTG2, SNAP25, BAG2,
ADCY1, ADCY9, PDLIM5, LRP5, SYT1, LGR4, DDAH1, PUF60, RCAN1, MFSD1, LRRC37A3, EIF4G3, MFAP5, OSBPL10, SERPINF1, KANK1, AXL, VGLL3, TIMP1, TMX4, MEST, MFGE8, IPO13, ABCA2, CD14,
SFRP4, UGCG, CSRP1, CD9, CUX1, ADGRG2, ENPP1, NXN, CYFIP2, FHL2, ANKRD10, FZD2, GRN, FAP, PERP, KRT14, FOXO4, WASF1, RABEP2, WASHC5, LRP10, KRT8, TSPAN13, PRUNE2, PLXNB1,
SMTN, DMTF1, RHOBTB3, RABAC1, TENT5A, STK25, CILP, ARL6IP5, IDH3B, CTSL, EDEM1, EPYC, PMP22, BEX1, EPS8L2, ACTA1, MYLK, HSPB8, SLC38A1, AMIGO2, NFASC, MET, ORMDL2, PCP4, HSPB7,
ENPP2, EHD3, XYLT1, CNPY3, TENT4A, CHGB, CST1, EPHA2, GZMK, TCTA, CALCA, CCN2, DLC1, SLC4A2, AK1, SPOCK1, ESYT1, ATP9A, PLPP2, UBL3, RGS16, KLC1, PTPRE, FGF9, PIEZO2,
NUAK1, APOD, REXO2, INPP5A, MID1, GAS6, NVL, NOTCH2NLA, GOLGA8A, SLC24A3, PAN2, ECM1, WASL, LGALS3BP, RTN2, S100A2, PLCB4, AMOTL2, SC5D, SLC35D1, PTGIS, ENTPD4, S100A4, CTSB, DST,
TMEM176B, ZNF83, GREM1, TCL1A, SLC7A5, ACADVL, CYTL1, CCL19, PFDN4, GDF11, ADRB2, CAVIN3, TMEM158, IL1B, TES, FGF7, MS4A6A, TGFBR2, ACTN4, MICAL1, TSPAN14, SMAD7, COL16A1, GNAS, LMOD1,
THBS2, CADM1, FUT1, KCNE4, SLPI, TMEM43, TAGLN, DMXL2, FSTL3, SAMD4A, SGCE, DEGS1, EXT1, C1QB, SCGN, PLK2, MAPK9, AKR1B1, STAP2, LDOC1, PLAT, POLG2, RARRES2, ZBED2, CNN1,
AHNAK2, CXCL9, ACAT1, STK26, HCFC1R1, THBS1, CASD1, FILIP1L, ABCG1, OSR2, PRDX2, PROCR, REV3L, CRYAB, VAMP1, NNMT, FHL1, NMNAT2, OPN3, ZNF12, PSG5, COMP, TNNT1, SLC2A6, NPIPB3,
SLC39A6, CCN1, NPC1, DES, INHBA, JMJD6, TGFBI, ARMC9, ADARB1, IRS1, PLAC8, NIT1, LAMB1, L1CAM, PYCARD, AOPEP, SFN, ILK

Gene list: ABT-202
